Organism: Homo sapiens
Source: Harmonizome dataset Tahoe Therapeutics Tahoe 100M Perturbation Atlas
Set type: drug perturbation
Association: gene-drug perturbation associations by differential expression of gene following drug perturbation
Measurement: gene expression by RNA-seq

Increased expression (100):
SAMD4A EXT1 EFNA5 GBE1 ZSWIM6 FBXO32 TRIO NDRG1 NAV2 AKAP13 DTNA MYH9 ITGA2 LPP ERBIN FNDC3B MYO1E ATXN1 ABTB2 EGFR VEGFA MICAL3 UBE2H AGAP1 PGBD5
GOLGB1 DYNC1H1 PLEC LIMCH1 SIPA1L1 STAT1 IGFBP3 DSPP SMURF1 MGAT5 MAP1B RAPGEF2 HIVEP2 PARP14 VCL SMAD3 LDHA MACC1 EEF2 RAB11FIP1 MSN TJP1 LRBA DDX60 ARHGEF3
OCLN RNF213 MYO5B FNIP1 NR3C2 RAD51B HDAC9 MDM2 IGF2BP2 JARID2 CTBP2 MACF1 FHIT RUNX1 DUSP10 HSPA8 KDM2A HLA-B POTEF RCOR1 VPS13B MYO6 TEAD1 PRRC2C VGLL3
APLP2 RPL23 SAMD12 GLS2 PRKCA DDX60L ARF4 FAM107B PPP1R15A INPP4B WNK1 CTNND1 PLEKHA5 VMP1 ANO6 PATJ SPTAN1 PLSCR1 BRD2 ZBTB20 AFF1 MAML2 SH3RF1 TPM3 RPS17

Decreased expression (100):
PTMA, GAPDH, ERO1A, HSPA5, FTL, S100A6, ASPH, TSC22D2, TM4SF1, FN1, NAMPT, PABPC1, ANXA2, S100A10, TPT1, MARCHF6, TOP2A, PLAU, RAD21, CCND1, GNAS, SLC38A1, NPEPPS, ACTG1, NUCKS1,
TFG, PGK1, MAP4K5, HMGB2, EPCAM, BHLHE40, RBPJ, ZFP36L1, ATP1B1, TMSB10, HMGA1, RPL8, SCD, GARS1, RPL35A, KMT2E, RLF, RNF145, DEK, FAM162A, DSTN, RAB1A, AREG, KPNB1, ARL6IP1,
CALM2, HIF1A, RHEB, TOP1, DHX15, HILPDA, LMAN1, TPM4, LMNA, KDM5B, ZNF292, PTP4A2, CD2AP, MSMO1, CSTB, YWHAZ, ANLN, FXR1, TMEM123, G0S2, G2E3, TMEM263, PRRC1, RPS24, DDIT4,
ADAM9, MIS18BP1, DYRK1A, ITGB1, RPS8, RPL34, CALU, USP3, SLC25A36, MXD1, HNRNPU, ALCAM, RPLP1, CCNI, YBX3, CALR, MAL2, TAF1D, LY6E, NPC2, VDAC1, TMSB4X, TRA2A, WTAP, CD63

Gene set: Temuterkib_NCI-H2347
Temuterkib perturbation in NCI-H2347 cell line (Tahoe Therapeutics)
